# ZNF235

Organism: Homo sapiens
Source: CM4AI KOLF21J CRISPRi Gene Perturbation Atlas, Harmonizome

Up-regulated genes (243):
CCR6, DYNLL2, PLB1, VSX2, SIGLEC7, CDKL5, CNTN5, CALCA, CABCOCO1, MAMDC4, PRR4, ANKS4B, CYP26C1, CCDC33, C1QTNF12, UCN3, PRR20G, ZNF555, CD68, LSAMP, ITK, FBXW10B, CNTF, CRHBP, ACTR2,
SULT1A2, PLA2G6, OR5AR1, CHRND, HACL1, STING1, GUCY2D, SIDT1, CRYBG2, KCNIP3, CNTNAP1, KLHL6, LCN12, LIPK, SIX1, C9orf57, CDK18, CLCF1, PRSS50, GLRB, TARM1, PRSS53, TTR, DRD4, ZNF560,
TCP11, UMOD, A1BG, JAKMIP2, TSPAN19, GOLGA6A, KCNT1, AQP7B, MSLN, DEFB106B, MAL, PRPH, HSPA6, CD300LF, PDCD1LG2, NANOS2, KMT2A, FBXL22, GREM1, DZANK1, LAPTM5, CTRC, CFAP45, BMP5, DPEP2NB,
PAX7, SCGB1A1, MZB1, C1orf50, RGS21, FAM151A, HK3, PNMA6F, SKOR2, NCF1, ACOX2, TUBA3E, DOCK2, H1-1, CX3CR1, PRB3, GATA6, RAET1E, AADACL4, CCDC78, KLRK1, SF3B1, MAPK8IP2, KLK11, SPAG17,
TRPC5OS, IL2RB, SERPINA6, RNF183, PLA2G2C, FCMR, TAS2R13, RHOU, C5orf52, CDCA5, OTOF, FBXO47, AKNAD1, OR10H1, SLC6A18, ARHGAP36, ZNF337, SMYD1, ETV2, AMBP, TBX2, FAM9C, IQCJ, ACSM1, CNTN1,
KCNA6, C1orf141, PCDHB7, GFRA3, HNRNPDL, KRT86, SPSB1, SH3TC1, CFAP97D2, SMAD3, MEGF8, SPATA9, AMER2, PRR29, SLC39A5, DNTT, SPATA31E1, ZNF534, PCDHB11, C8orf89, BARX1, LST1, UNC45B, KCNAB3, NYAP2,
HSD3B7, LAMP3, MFNG, RAET1G, UBXN10, TRIM55, DLX5, SIAH3, CNGB1, IFRD1, GNG13, GPBAR1, CPB1, EXOC3L1, LAMB4, SELP, SLC10A6, KL, DSCAML1, GPR12, KIAA1586, TEKT5, RWDD2A, SLC15A1, NUTM2F,
TPRG1L, PFKFB1, CNOT6L, SLC17A8, NFE2, AACS, PLCZ1, ZNF835, CRYAA, LHX5, AGT, FAM228A, NMNAT1, TINCR, SPMIP10, LRP11, CCR9, CLRN1, LRRK2, LGALS2, AVP, IL2RA, HCN3, TMPRSS12, RXFP1,
GABRA4, MYOM2, UGP2, ZNF140, CHMP4B, OR52K1, AWAT2, WDR64, CYP17A1, VWF, ORC2, HAPLN2, KLHDC7A, ABHD1, MYLK2, DCT, POU5F2, RNASE6, CD160, CTSF, ACSBG2, CAPNS2, TMIGD3, KCNJ5, DHX34,
FAM229A, TNNI3K, MAGED4B, MYOZ2, PTGES3L, CYP2S1, TRAF3IP3, FSCN2, SLC6A3, PARP3, PNLIPRP3, SLC26A9, H2AC12, TPSD1, OLIG3, FCAR, SEPTIN14, BMP3
